# Estriol-313 mg/kg in CMC-Rat-Liver-5d

Organism: Rattus norvegicus
Source: Enrichr library DrugMatrix
Set type: genes differentially expressed in rat or human cells and tissues after a compound
Resource: https://ntp.niehs.nih.gov/drugmatrix/

Up-regulated or higher (313):
Nipsnap1, Mst1, Cd63, Rps3a, Rab3ip, Exosc5, Ebpl, Ugdh, Rps15, Adh1c, Rps8, Ppa1, Tmed9, Cyp3a9, Cltc, Snw1, Ppm1a, Selenow, Fem1b, RGD1561181, Slc48a1, Asgr2, Selenop, Nifk, Gstt3,
Rps20, Hspb8, Prdx1, Psma1, Fth1, Dgat2, Nme2, Dmgdh, C1qbp, Akr1c14, Ugt2b15, Cd14, RGD1564906, Ywhah, Txn1, Armc10, Hpn, Hprt1, Tmt1a, Rps10, Rpl39, Sds, Tmem183a, Hspa8, Mat2b,
Rpl10a, Kdelr2, Anxa5, Akr7a3, Rexo2, Atp6ap2, Lrp11, Vdac3, Gsr, Sdcbp, Slc27a2, Hspe1, Adtrp, Btf3, Ugp2, Mrps12, S100a16, Srsf11, Trir, Rps6, Dnaja2, Timm13, Atp5pb, Nudt4, Ndufa5,
Ncln, Tcp1, Tpsb2, Herpud1, Ephx1, Net1, Erlin1, Akr1d1, Cdc50a, Gdi2, Ranbp1, Rnf5, Prlr, Reep6, Rps11, Tfrc, Golga7, Bri3, Cstb, Dstn, Ipo7, Ubl3, Gars1, Ppp2r1b, Xylb,
Srm, Rbis, Eif2s1, Trappc13, Camk1, Apoa1, Acox1, Bckdhb, Tmem98, Gemin6, Rps19, Slc5a1, Gsta2, Lmcd1, Nqo1, Cavin3, Isyna1, Tpt1, Decr1, Cidea, Rbm39, Pold4, Atp5mc3, Plpp5, Atp5f1d,
Acsl4, Acsm2, Havcr1, Cdkn2c, Selenof, Adgre5, RGD1563521, Acad8, Use1, Mal2, Psmb7, Rpl23, Serp1, Eif5, Cfi, Ak3, Pon1, Sult2a1, Smim7, Auh, Tmed2, Nek6, Rpl6, Nfe2l2, Chka,
Canx, Rps17, Timm10, Ahcy, Nob1, Zfand6, Eif4a1, Ddit4l, Rab11a, Dnajc12, Lyve1, Tceal8, Rpl32, Rpl12, Zfp598, Bet1, Nit2, Orm1, Ssr3, Tmed7, Dhtkd1, Arl2bp, Cbs, Hadh, Pacc1,
Srsf5, Pnpla2, Cited4, Serpina3n, Naxd, Gstp1, Slc40a1, Acaa2, Atp5mc2, Usp5, Tmem205, Cycs, Ftcd, Prdx4, Irak1, Ldlr, Prkar2a, Cth, Adi1, Cyp2c6, Pdia3, Sub1, Cpt2, Glyatl2, Tnfrsf9,
Uqcrc2, Rpsa, Sec23b, Bzw1, P4hb, Tbca, Nnt, Hnrnpf, Klkb1, UGT1A6, Tram1, Prps1, Bpnt1, Pgam1, Ndufb5, Bcap31, Afg3l2, Tbce, Stard7, Lifr, Skic8, CES5, Cks1b, Sec11a, Rnf10,
Fmo5, Bola3, Rab5if, Pigr, Ssr2, Sccpdh, Ptcd3, Cept1, Pcbp1, Akr1b15, Mrpl9, Inmt, Grpel1, Pccb, Tubb4b, Acy1, Phb2, Hnrnpk, Akr1a1, Uba2, Arf4, Lamtor2, Akt2, Tm4sf4, Arf5,
Gnpnat1, Tmem41a, Slc38a3, Plpbp, Rheb, Dennd5a, Vegfa, Psma6, Agt, Mxd4, Bsg, Arl6ip5, Fkbp11, Cisd1, Nipsnap3a, Trappc6a, Tpm4, Rnf130, Wsb2, Mphosph8, Nsun2, Gstm1, Gsta3, Apoe, Ilk, Abcb11,
Pfdn5, Pdia4, Cnn3, Rack1, Pgrmc1, Mgmt, Tspan12, Lyplal1, Slc37a4, Tsku, Dpyd, Rbbp7, C10h5orf15, Insig2, Apoa5, Ltap1, Fkbp1a, Osgin1, Ankrd13c, Ybx3, Acaa1b, Rnasek, Cmpk1, LOC679725, Ndfip1,
Cyb5a, Mgst1, Marchf6, Rpl10, Cdo1, Lurap1l, Zc3h15-ps3, Abcc3, Tgm2, Osbpl9, Ipo4, Npm1

Down-regulated or lower (287):
Glul, Inhbe, Os9, Serpind1, Ndufb10, Ca3, Comt, Avpr1a, Esd, Cyp7a1, Pklr, Cyp51, Slc22a18, Flna, Msmo1, Hmga2, Adipor2, Pmpca, Hacl1, Acsl1, Cp, Tmem150a, Gnmt, Aspg, C4bpa,
Carhsp1, Acadvl, Abcc6, Amacr, Tst, Khk, Csad, Copz1, C9h2orf69, Ibsp, F10, C1s, Naxe, Mvd, Vtn, Cdh17, Amfr, Slc39a4, Tyrobp, Apoa2, Asgr1, Rab17, Jchain, C2, Ttn,
Lrp1, Sdc2, Slc25a25, Mrpl27, Klf6, Slc22a7, Pdia5, Pts, Banf1, Ndufs7, Tacr1, Gc, Ndufb7, Smim14, Atp5mc1, Fh, Sdhb, Ctsl, Samm50, Smpd1, Inpp5d, Pttg1ip, Puf60, Slc6a13, Cyp2a2,
Ccl6, Wfdc2, Mag, Acadl, Son, Rcl1, Urod, Cyp2c11, Etfb, Tmbim6, Cyp3a18, Cela1, Glod5, Depp1, Csrp1, Uqcrh, Tmem256, Cox5a, Alad, Fabp7, Mat1a, Ehhadh, Papss2, Aldh3a2, Rnase4,
Trappc1, LOC685548, Mdh2, Hbs1l, Ldhal1, Ang, Acp2, Hp, Hspa5, Fads1, Pck1, SULT1C1, Lipc, Hsd17b6, Sult1a1, Ethe1, Fmo1, Nrep, Hrg, Itih3, Cpb2, Nit1, Serping1, Erp29, Aifm1,
Fetub, Nt5e, Psmb4, Gucy1b2, Sparc, Isca2, Slc25a10, Cyp2c22, Acadm, Smad5, Echdc1, Psme1, Cideb, Adra2b, Fcgrt, Sar1b, Mgat3, Gbe1, Npc2, Mpc1, Cpt1a, Sts, Zfp36l1, Itih4, Plg,
Pc, Rarres2, Faap24, Aif1, Napa, Serpina3c, Ldhd, Abhd2, Dram2, Rnls, Psenen, Stat2, Sumo3, Nptxr, Ypel3, Haao, Clec4f, Cnot2, Sert1, Ddc, Slc22a1, Cxcl12, Ces1c, Tmem97, Taldo1,
Pabir1, Baat, Scarb1, Alas2, Dapk1, Ppdpf, Plpp3, Srd5a1, C1qb, G0s2, Gamt, Bkgd, Oas1k, Ube2l6, Pmvk, Col18a1, Serpina3m, Rnaset2, Rdh11, Apoc1, Stac3, Cyp3a23-3a1, Popdc2, Dhrs3, RGD1565157,
Cyp1a2, Mgat4b, Upb1, LOC100125365, Apcs, Cd302, Mtarc2, Tmem176a, Gckr, C3, Mpst, Bach1, Pxmp2, Kynu, Gck, Nlgn2, Rdh16, Stmp1, Uqcc2, A2m, HSD3B, Nr1h4, Mbl1, Sdf4, Clpx,
Vkorc1, Capn15, Pgk1, Sult1e1, Pah, Ip6k1, Hsd17b10, Macroh2a1, Stmn1, Ldha, Fbp1, Ebp, Acss2, Pitpnb, Acly, Pnp, Ctsc, Prodh2, Dnajc3, Ifrd1, Slpi, P2ry2, Tspan31, Spp2, Prph,
Ppp1r3c, C1qa, Sod1, Fgb, Nr1h3, Sc5d, Fcna, Egfr, Tsc22d1, Alb, Urah, Fasn, G6pc1, Fos, C4bpb, Atp5po, Map2k5, Gys2, Cisd3, C1qc, Slc10a1, Fads2, Psmb3, Fabp1, Ntmt1,
Nsdhl, Dnajc15, Cxcl9, Cyp2e1, C9, C13h1orf115, Adora3, RGD1565889, Msrb1, Mtarc1, Cyp4f6, F5
